BUB1
Homo sapiens, Harmonizome dataset LINCS L1000 CMAP CRISPR Knockout Consensus Signatures

BUB1 mitotic checkpoint serine/threonine kinase. This gene encodes a serine/threonine-protein kinase that play a central role in mitosis. The encoded protein functions in part by phosphorylating members of the mitotic checkpoint complex and activating the spindle checkpoint. This protein also plays a role in inhibiting the activation of the anaphase promoting complex/cyclosome. This protein may also function in the DNA damage response. Mutations in this gene have been associated with aneuploidy and several forms of cancer. Alternate splicing results in multiple transcript variants. [provided by RefSeq, Jul 2013] (NCBI Entrez Gene Database, 699)

Link: https://ncbi.nlm.nih.gov/gene/699
Set type: gene perturbation
Association: gene-gene associations by differential expression of gene A following perturbation of gene B
Measurement: gene expression by L1000 assay

Increased expression (249):
H2AC6, CSTA, UCHL1, AKR1C3, H2BC5, IFI27, IFIT3, TUBB2A, AKR1B10, SULT1C2, CDKN1A, LGALS3BP, SAT1, SRPX, FABP4, CYP1B1, TFPI2, SLC25A46, PPARG, PCNA, LAMB1, RBM47, JAG1, AOC1, KYNU,
ABCG2, IFI44L, TRIM22, AKAP12, CXCL5, ATF3, TENT5A, IFI44, IL2RG, RSAD2, GNG11, LHFPL6, RCAN1, ISG20, AIM2, CCNG2, NDRG1, TSPAN8, BAMBI, MX2, CAV2, MAL, OAS1, AKR1C2, GCNT3,
GPX2, SELENOP, TM4SF1, CXCL13, SAMD9, DUSP5, IFIT1, TFF1, H2BC12, MAGEA3, FABP5, MVP, CDS2, HNMT, DLD, MARCKS, PTGER4, TTC39A, EGR1, TKTL1, CXCL3, GPX3, HSPB8, PTHLH, IGFBP2,
EIF1AY, CRYAB, CTSC, LGALS3, TNFAIP8, BPGM, NRCAM, AKR1C1, HSPA1A, BHLHE41, ADA, IL15, GADD45A, TNFSF10, CD58, PMAIP1, TFPI, BTG1, OSBPL9, KCNJ16, IRF7, HOMER1, MX1, CFD, OASL,
ACKR1, G0S2, TRIM16, TSPAN7, MET, LAMA3, CDH17, AREG, SEMA3G, AQP1, IL1RN, MYOF, PLAAT3, BCL2A1, PAPSS2, NEDD9, EGR2, MMP19, TSC22D1, GLA, PHLDA1, LMBRD1, GRN, ABCC3, ZMAT3,
CAV1, MXI1, DMTF1, KDM5D, PALLD, MARCKSL1, CDH1, HMOX1, STK17A, RAI14, RTP4, ERAP1, TSPAN1, ALDH1A1, CSTB, FCGBP, BLVRB, CDK7, IFT20, KLF4, GEM, PIR, TBCA, HSPA6, NQO1,
BUD31, TNFRSF21, DKK1, MALL, LGALS13, AKR1B1, SP110, TGFA, IFNGR1, NME4, CCDC90B, RAB11FIP1, TUBB2B, CCNB1, PNMA1, ITGA3, TXNDC9, H1-2, CLEC2B, RHOF, RIGI, SERPINB1, TMEM135, SQSTM1, ELF3,
SERINC5, ACTB, MCAM, HSPA2, BCL10, IFIT2, PELI2, AFF1, PLPP1, TMEM140, GM2A, MMD, GPR183, RGS5, CAPG, TMEM176A, AMIGO2, PLAU, ERAP2, TFF2, DHRS7, ADIPOQ, RIT1, MUC5AC, SMS,
GRB7, LCP1, ATOX1, MAGEA4, SPARC, HOXB7, B3GNT2, TMEM176B, AOC3, HSPB1, ATP6V1C1, USH1C, COL15A1, CYFIP2, PTGDS, ARMCX6, ANXA2P2, H2BC9, IGFBP4, LGALS4, PSMD10, BICC1, NT5E, DSTN, ANXA1,
NRBF2, COG7, SYNPO, OGA, ANXA3, KRT14, HEPH, GPR137B, MAGEA12, POLR2D, ISCU, ADRA2A, SRC, PDCD10, TGFBI, HBD, ARPC1B, ZNF706, FGB, ACBD3, BAG3, PRAME, IL1B, LAMC2

Decreased expression (249):
NUSAP1, CHI3L1, PRDX2, TMEM45A, NRGN, PRC1, CCP110, ARID4A, ESR1, OIP5, MEIS1, NELL2, MBOAT7, NXN, LRIG1, IDH2, SCGB2A1, FBXO21, ENO2, RTN2, COPS7A, TAF15, CHST1, FOXM1, MYBL1,
EXPH5, NVL, CDC20, MCM2, PDGFC, LMNB1, RAD23B, TSEN2, LAPTM4B, IFITM3, NMU, EPHA4, CIT, CRABP2, PXMP2, ENC1, ANP32A, KCND3, CLPX, GPSM2, HELLS, KLHL23, LAMP5, TARDBP, ASRGL1,
TEAD4, CDS1, RORA, MEIS2, CDCA4, TULP3, PARP2, EPAS1, MSLN, RPL10, DDAH1, NPTX2, PEG3, CERK, KRAS, MAP7, ZNF395, DYNLL1, RGCC, GRIA2, AKAP8, PPP3CB, RBFOX2, CDCA3, LOXL2,
USP13, GAS1, RPIA, DEGS1, NCAPD2, AURKB, HOXB2, TACC3, SMAD3, ANXA6, DACH1, MANSC1, SFTPB, TMPRSS4, OXA1L, IPO9, HAT1, ATF5, MCM6, HMGB2, YTHDF1, ANP32E, PCLAF, PPP1R3C, ZW10,
LCMT2, HADHA, KIF20A, GCHFR, POLE2, APOB, PPM1H, EREG, UBE3A, MCM5, HGSNAT, MCM4, CDC7, MTHFD1, REEP1, NNMT, SMC1A, RTF1, MB, SRM, HNRNPA3, RCN2, DPY19L2P2, APOA1, PKM,
ZWINT, CDC42, SRRM1, CRISP3, CXCL9, LMO2, NECAP1, SLC25A11, RASGRP1, ITGAE, DEPDC1, RAF1, EMX2, HSD11B1, H1-0, PIMREG, COQ2, HERC2, CCNE2, SLC24A3, FMO3, GNAS, CTPS1, ILF3, NPY,
PEA15, TPPP3, DEK, FRY, SLC27A6, ATAD2, MT1E, PKIG, SHROOM2, CROCCP2, GRAMD1C, ZWILCH, MAPK1, ATP2B2, MAOB, SUB1, MOK, KIFC1, RSBN1, CDKN2C, DNMT1, PCSK6, HYOU1, LTBP1, AUTS2,
WDR76, CRLF1, LYPLA1, CENPM, C4BPA, SPTSSA, NUCKS1, TENT4A, CDC42EP3, PCP4, ERBB4, USP7, TST, CCNA2, ABHD2, MGST2, HMGB1, PRPF8, SERPINA6, PTMS, GINS1, CCDC47, SFTPD, XIC, SST,
CNN3, TSPAN9, LCN2, IFITM2, EFHC2, SERPINB8, ESPL1, MAN1A2, TPI1, NDP, FGFR3, HLA-DQA1, SRPRA, ASF1B, RHOBTB3, LRRC47, NAA15, KIF4A, USP48, PSRC1, SAE1, SKP2, ABCF1, NEAT1, AHNAK,
CENPBD2P, EMP2, FASN, FANCI, SLC35E2B, KLHDC3, ATP2A2, SUV39H1, CPB1, MYBPC2, SHMT2, FBXO28, GNPAT, ECHDC2, PTPN3, KRT23, CALML5, EMC9, OGDH, SSX2IP, HMGB3, CACNA2D2, MAP2K1, GYG1
